Organism: Homo sapiens
Source: Enrichr library Kinase Perturbations from GEO
Set type: genes differentially expressed after knockdown, knockout, mutation or overexpression of the named gene
Resource: http://www.ncbi.nlm.nih.gov/geo/

Up-regulated or higher (300):
INPP5E, URGCP, CSF1R, EARS2, MARCHF9, ZNF790, GPATCH1, BRAT1, PHACTR4, ODAM, FNDC3A, ZNF319, FAM168A, CAMK2D, TSPAN9, TP53BP1, UNC119, CASK, ZNF148, PPP2R5E, CCDC174, GNA11, KCTD6, MFSD6L, PIK3R3,
MECP2, IFT54, PAXX, FLNB, PRDM2, FBN1, PIRT, SMAD3, MBD5, CSGALNACT2, CBFA2T2, CKAP4, MICALL1, ABHD4, DNAJC17, FOXA2, TBL1X, CTDSP2, FAM222B, ALS2, RNF214, PCNX1, LOXL3, TET2, PDP2,
LIMS1, KDM5B, APBA3, UGP2, C2orf68, NTAN1, NUDT7, SNCA, NAB1, RSAD2, ZNF318, PRR14L, TCEA2, SLC14A1, QTMAN, RHOBTB2, PCDHB1, C9orf72, CHKA, MITD1, PROSER1, TAFA3, RAP2B, AKT2, LBP,
ITGA6, CEP41, HERC2, RPL28, TLR4, TMEM176A, ARHGAP1, GPRASP1, PRTN3, FZD10, FECH, DENND10, GZMA, ZNF592, CTSB, HLF, PPT1, TIPARP, CDC14A, CLSTN1, SNAPIN, REST, NDRG3, CHFR, ARNT,
MBTPS1, SLC25A20, KBTBD11, BAG3, PXK, CCDC87, TMEM131L, CLCN4, RPLP2, TIMP3, UBN2, NFATC1, USP7, SUFU, SPDYA, CFLAR, RAMP1, MAN1C1, PRDM4, STX3, PLEKHA3, CLASP2, EPS15L1, RNF123, FBXL17,
FAM149B1, P2RY14, HEATR5A, BCL11B, AMMECR1L, PRG2, RCOR1, DGKQ, RASGRP1, UVRAG, SFT2D2, PKP3, MMP14, TIMP2, TBC1D14, WIPF2, CABYR, SPI1, DDHD1, MLYCD, MINDY3, SLC12A9, TADA2B, UBXN4, CD151,
CCDC22, UCP2, MFAP3L, PCDH17, KMT5B, RFESD, MTMR3, LRRC71, EEIG1, CAB39L, CTRL, SHPRH, BSN, PARP3, KLHL25, RPS28, ZMIZ1, HACE1, SCAF8, RASA1, CCDC120, PRKCD, KIAA0930, RSU1, SERINC4,
ARAP3, PFKFB2, ZFAND2B, TMEM40, FBLN5, TBC1D1, SLC30A10, PANK2, GPATCH2, RALGAPA2, GSTP1, CGAS, MAS1, USP34, METAP1D, PRKG2, R3HCC1L, VPS39, RPL26, STX8, RPL27A, CERS4, WWP2, METTL8, AGTR1,
CXCR5, METTL17, NDUFA3, TYROBP, SIPA1L1, PDZD8, ANKFY1, MBOAT7, FBXO25, C1QL2, GALT, VPREB1, PKIA, ACOX1, COG1, CHIT1, GP1BB, CHMP3, DAAM1, DNAJC4, ESCO1, EMSY, BLTP3B, RFXAP, SLC5A8,
TANGO2, UGGT1, AP3B1, SECISBP2L, KLRB1, GLCE, AMDHD2, TRIOBP, TRAM1, BBS10, UBL7, MFSD2B, ZFR, ASAP1, ATOX1, RAB22A, BCAS3, RALGPS1, MAP2, NDUFAF3, APLP1, DHRS3, ZFAND5, ZNF287, YPEL2,
ZBTB1, RPL38, CAVIN2, AGO1, MAST4, RHOQ, ACP2, RAB5C, TPGS2, LONP2, MAPK8, CABLES2, CCR6, UPF2, TMED8, SH2D3C, SZT2, MINK1, ADCK5, NAPA, BICRAL, ITPRIPL2, ISLR2, TESK2, AHCTF1,
IP6K2, TUFT1, PYROXD1, LOC728392, C14orf180, RORA, SLTM, MED13L, ACTL6A, LSM14B, WWOX, CUL3, UBE3B, PAK2, MGST1, RPS29, PLEKHF1, CCNY, AXIN1, TMEM164, MPHOSPH9, SYNRG, PIP4K2A, CPA3, NPEPPS

Down-regulated or lower (300):
AAGAB, AARS2, ADGRD1, AGBL4, AGMAT, AIG1, AKT3, ALB, AMOT, ANKRD40, APEX2, ARFIP2, ARMCX5, ARRDC5, ASXL3, ATP1A4, AUNIP, AVP, B3GALT5, B4GALNT2, BCAR1, BEAN1, BIRC7, BMERB1, BMPR1B,
BNC2, BOK, BRCA1, BRF2, C14orf93, C1QTNF1, CAPN11, CAPN6, CARS2, CBY1, CCDC182, CCDC3, CCDC40, CCDC80, CCDC91, CCL11, CCNK, CCT4, CDH16, CDK14, CDYL2, CEP135, CLDN4, CLDN7, CLEC4A,
CMTM5, COL22A1, COPS5, COX19, CRB1, CRISP1, CSRNP3, CSRP1, CSTF1, CXADR, CYP27A1, CYP2C9, CYP4A11, DARS2, DBN1, DCLK2, DCLK3, DDAH2, DDIT4L, DDX46, DFFB, DIRAS1, DLD, DNAH1, DND1,
DRC3, DYNC2I1, EDNRB, EED, EFCAB7, EIF2B2, EIF3A, EIF3M, ELOVL4, EXO1, FABP4, FADS3, FAIM, FAM135A, FANCC, FANCM, FAT1, FBLN1, FER, FGF16, FILIP1, FOXN4, FSCN3, GABRP, GAPDH,
GARIN2, GDF10, GDI2, GFRA4, GJD4, GLB1L3, GPAT4, GPBP1, GPX3, GRID2, H1-6, HAUS2, HBZ, HDHD3, HEATR5B, HESX1, HIF3A, HMX1, HNRNPDL, HOGA1, IBA57, IDH3G, IFRD2, IFT88, IMMT,
IRAK1BP1, ITGB1BP2, ITGB3BP, JADE1, KATNA1, KCNA1, KEAP1, KLHL8, KRT84, KYAT3, LAMA3, LAMC3, LARS2, LDHA, LGR6, LIMS2, LMTK1, LOXL4, LRRN1, LRTM2, LTK, MAB21L3, MAGI3, MAP7D2, MARCHF5,
MAST1, MEAK7, MED6, MELTF, MGARP, MMAB, MMEL1, MMP15, MMRN2, MPV17L, MRC2, MRGPRX2, MSH5, MSMB, MTUS2, MYO1B, MYRIP, NECAB3, NET1, NF2, NHEJ1, NHLH1, NHSL1, NKD2, NME2,
NPM1, NPPA, NPTX2, NR4A3, NRIP3, NUMBL, ODAD1, ODF1, ORC5, OSGEPL1, PABPC4, PAIP2B, PDE6H, PEF1, PEX2, PFKP, PGAP3, PGK2, PHOSPHO2, PIBF1, PLA2G2F, PLEKHG3, PLXNB3, POC1B, POLL,
POLR3D, POP4, POPDC1, POPDC2, PPFIA1, PPIA, PPP2CB, PREB, PRR23A, PRR9, PRTG, PSMD6, PSMD7, PSMF1, RAP1B, RARRES2, RBFOX2, RCHY1, RECQL5, RIBC1, RNFT1, RP2, RPL10, RPL7, RPL8,
RPLP0, RPS2, SAAL1, SAE1, SAXO2, SCN2B, SEBOX, SEMA3B, SFRP4, SGIP1, SH2D2A, SH2D4A, SIX2, SLC25A15, SLC31A2, SLC39A2, SLC4A4, SLC4A5, SLC5A5, SLC60A1, SLC67A1, SLX4IP, SNAI3, SNORC, SORT1,
SPTSSB, STARD7, STK11, SUMF2, SUN3, SURF2, SYT5, TAS1R3, TBX18, TBX3, THSD7B, TIAL1, TIGD5, TLX1, TM4SF5, TMEM139, TMEM177, TMEM179, TMEM217, TOE1, TRDMT1, TREM2, TRIM71, TRPC4AP, TRPM3,
TTC21A, TTC4, TTL, UBA3, UBE4B, UCP1, UNC13A, UQCC1, VDAC1, VWA1, VWCE, WDR38, WDR54, WDR73, WFDC1, ZDHHC1, ZDHHC24, ZFP57, ZFP64, ZHX3, ZIC5, ZNF146, ZNF169, ZNF385B, ZNF526

Gene list: ITK_knockout_242_GSE12465
Study: GSE12465
